Organism: Homo sapiens
Source: Harmonizome dataset Carcinogenome Chemical Perturbation Carcinogenicity Signatures
Set type: small molecule perturbation
Association: gene-small molecule perturbation associations by differential expression of gene following small molecule perturbation
Measurement: gene expression by L1000 assay

Increased expression (19):
- LCN2 (lipocalin 2)
- CHN1 (chimerin 1)
- TIAM1 (TIAM Rac1 associated GEF 1)
- HOXA10 (homeobox A10)
- AMDHD2 (amidohydrolase domain containing 2)
- CIAO3 (cytosolic iron-sulfur assembly component 3)
- HDGFL3 (HDGF like 3)
- DHX29 (DExH-box helicase 29)
- GPATCH8 (G-patch domain containing 8)
- STK10 (serine/threonine kinase 10)
- KIFBP (kinesin family binding protein)
- ST3GAL5 (ST3 beta-galactoside alpha-2,3-sialyltransferase 5)
- TLR4 (toll like receptor 4)
- EPN2 (epsin 2)
- TBP (TATA-box binding protein)
- DYNLT3 (dynein light chain Tctex-type 3)
- MCUR1 (mitochondrial calcium uniporter regulator 1)
- PRAF2 (PRA1 domain family member 2)
- PLS1 (plastin 1)

Decreased expression (15):
- CCNB1 (cyclin B1)
- CCDC86 (coiled-coil domain containing 86)
- LDHD (lactate dehydrogenase D)
- PCNA (proliferating cell nuclear antigen)
- GDF15 (growth differentiation factor 15)
- IARS2 (isoleucyl-tRNA synthetase 2, mitochondrial)
- DNAJA3 (DnaJ heat shock protein family (Hsp40) member A3)
- TNIP1 (TNFAIP3 interacting protein 1)
- ST6GALNAC2 (ST6 N-acetylgalactosaminide alpha-2,6-sialyltransferase 2)
- NFKBIA (NFKB inhibitor alpha)
- COG2 (component of oligomeric golgi complex 2)
- EGF (epidermal growth factor)
- MAPK13 (mitogen-activated protein kinase 13)
- ATP6V1D (ATPase H+ transporting V1 subunit D)
- LSM5 (LSM5 homolog, U6 small nuclear RNA and mRNA degradation associated)

Set: CRCGN013_HEPG2_24H:O14
dieldrin 20.3 um perturbation at 24 h in HEPG2 (Carcinogenome)
